# Clustered Ifnγ Cohesin-Controlled Memory GSE150196 2

Organism: Homo sapiens
Source: Enrichr library RNAseq Automatic GEO Signatures Human
Set type: genes differentially expressed between conditions of a GEO RNA-seq study

Up-regulated or higher (250):
A2M, ABCG2, ACSL5, ACTA2, ADSS1, AFF1, AGR2, AIF1L, AKAP12, ALCAM, ALDH3A1, ALDH3B1, ALG9, ALPI, ALPP, ANGPTL4, APOL1, ARCN1, ARFGAP3, ARHGAP18, ARHGAP21, ARRB1, ASB5, ASS1, ATOH8,
ATP1B3, B2M, BDKRB2, BMP2, BTG2, C1R, C3, CACNB2, CALY, CASP9, CAVIN2, CBLB, CCDC159, CCDC54, CCL5, CCND1, CD24, CD274, CD74, CD83, CDK18, CDKN1A, CFB, CHP1, CLCNKA,
CLIP1, COL1A1, COL4A5, COL5A1, CPEB4, CPZ, CRB1, CRIP1, CRIP2, CSPG4, CSRP1, CTH, CTSS, CXCL9, CXXC5, DCN, DDB2, DENND3, EIF4EBP2, ELF3, ENO3, EPM2AIP1, ERP44, ESPN, FAM111A,
FBLN5, FGFR3, FN1, FOS, FXYD3, GAS6, GLP2R, GLUL, GPR153, GSDME, GSN, H1-2, H2AC11, H2AC19, H2AC6, H2BC11, H2BC12, H2BC12L, H2BC18, H2BC21, H2BC5, H2BC8, H3C10, H3C14, H3C15,
H3C8, H4C14, H4C8, H4C9, HLA-A, HLA-B, HLA-C, HLA-DMA, HLA-DPA1, HLA-DPB1, HLA-DRA, HLA-DRB1, HLA-F, HPD, HR, HSP90B1, HSPA5, HSPG2, HYAL1, IFI27, IFI30, IFI44, IFI6, IFIT1, IFITM1,
IGFBP3, IGFBP7, IL18BP, INMT, INSL4, KAZALD1, KCNK3, KIAA1217, KREMEN1, KRT4, L1CAM, LAMB2, LASP1, LGALS1, LGR4, LINC03040, LITAF, LOX, LRP11, LTBP1, LTBP2, LUM, MAMDC2, MAN1A1, MAPK15,
MBTPS1, MEOX1, MET, MRC1, MSLN, MTMR9LP, MXRA8, MYL12A, MYLK3, MYO1B, MYO7A, NAV2, NNT, NPR3, NR4A1, NR4A3, NT5E, OLAH, OLFM1, OLFML2A, OPN3, P3H2, PALMD, PAMR1, PEG10,
PIEZO2, PIK3R3, PIM1, PLAGL1, PLEKHH1, PODXL, PRSS23, PSMB8, PSMB9, PTPRU, PZP, QPRT, RAB26, RAPGEF3, RASGRP3, RFK, RIGI, RIMS1, RPS27L, S100A16, S100A4, S100P, SAMHD1, SCHIP1, SDCBP,
SEC24D, SECTM1, SELENBP1, SELENOP, SELENOW, SEMA3C, SEMA3D, SEMA3F, SERPING1, SESN3, SKAP2, SLC11A2, SLC25A20, SLC25A29, SLFN5, SNTB2, SORBS2, SPCS3, SPTAN1, SRD5A1, STRA6, SYNPO, TAPBPL, TCIM, TENT5A,
TFRC, TMED4, TMT1A, TNFSF10, TNFSF13, TNNC1, TOB1, TOGARAM2, TP53INP2, TRGC1, TRIM22, TRIM5, TRIM62, TSC22D3, TUBA4A, UBE2L6, UCP2, UNC13D, USH1C, VAPB, WNT4, WNT6, WWTR1, XBP1, ZCCHC24

Down-regulated or lower (250):
IL4R, MYOF, CXCR4, TOR3A, MANEAL, COL5A3, CACHD1, LAMB3, FTH1P15, STAT5A, TAGLN2, NEO1, CPNE2, TAF4B, SEL1L3, TRABD2B, CDK4, MCF2L, MAFF, HIVEP3, NEIL2, HSP90AB1, PLPP3, ATRN, PITRM1,
DCAF4, TPPP, MEA1, BCL6, TNIP1, UGT3A1, PARP1, MTND2P28, POP1, VAV1, CCN1, CERS1, DUSP23, ATF4, CCN3, ENO2, RPL13A, SNX9, DTD1, MSANTD3, GRB10, FGG, ITGA5, LPCAT3, EPS8,
PTPRF, APEX1, HK2, SERPINB3, PHGDH, LDLRAD3, ENDOD1, SLC2A3, STAT5B, FBN2, MT-ND2, MAP2K6, IGFN1, F2R, AGAP1, KRT40, FABP5P7, KYNU, PTGFRN, EIF1, HRK, TSNARE1, TMSB4X, TESC, GRAMD4,
SACK1A, GFPT2, IDS, HS1BP3, SRGAP3, OTULINL, SLPI, PDE2A, MFGE8, PELI3, COTL1, IL27RA, PHC1, NUPR1, ALYREF, GALNT2, CHST11, ATP2B4, NEK6, MPV17, SHISAL1, ABHD5, PBXIP1, SAA1, GDF11,
CSPG5, HMGB2, CARS1, WWC1, GPT2, NRARP, MTHFD1L, KIFC3, MYLIP, PPP1R15A, NRP1, SH2D5, CASP14, SOCS3, SQSTM1, MED30, ABLIM2, SLC7A11, EFNA1, CFI, OSMR, TUBB3, IGF1R, WNT7B, TMCC2,
NNMT, SYDE1, MCM7, DNMT3B, SMIM29, DNAJC12, PTGS1, LRG1, CREB3L4, MYPN, TMEM117, RASL11A, NECTIN1, FGFR1, VWA5A, MTUS1, MYLK, SCCPDH, GABPB2, FABP5, STEAP4, CYP1A1, FTH1, MAP3K15, KRT80,
BACC1, TM4SF1, LAMA4, HNRNPL, HIRIP3, FCMR, MAP3K6, ELAPOR1, R3HDM2, MYO5B, NTN4, EIF4A1, NFKB1, QSOX1, TGFBI, RPL13P12, C4BPA, EXOSC5, LAMA3, PKIG, MED20, RAPGEF4, CASP4, ARHGEF28, PRG4,
FTL, ZNF704, NCK2, PLAT, SLC7A2, PPP1R35, NENF, SAA2, TOP1MT, ETS2, FGL1, TLCD5, PTPRE, NDST2, ADAM12, KRT17, EPHX1, ALDH5A1, HMOX1, CD68, ZHX2, TNFRSF12A, SMARCB1, REPS2, GPRIN1,
CEBPD, SLC23A2, SEMA5A, CEBPB, SURF2, KIAA0513, GADD45B, LCN2, GCLM, SLC6A6, PLEKHA4, GPNMB, CRY1, TFPI2, PLCG1, ANXA3, NAMPT, ACO1, CHAC1, CD55, RNF24, SEMA4D, AGT, NFKB2, VIPR1,
TBL1X, NPIPB6, EXT1, FOSL2, PEA15, CABLES1, PROS1, DGAT2, GNPDA1, UGCG, MMP7, SELENON, INSR, CPA4, MFF, NFIL3, TTC28, FSTL1, CTSB, GMDS, CA12, FTH1P23, GEM, RELB, EPAS1

Study: GSE150196
